Silenced gene: HAUS8
Species: Homo sapiens
Database: CM4AI KOLF21J CRISPRi Gene Perturbation Atlas, Harmonizome

Up-regulated genes (328):
NELL2, PIWIL3, TCIRG1, LRRC71, OR2H2, UBE3C, TMCC2, TENM3, RNF103, ABCB9, ATOH8, ERFL, ST8SIA6, TRABD2A, CCN6, POU2F3, RNF128, SUSD3, OTOGL, MANEA, ITGB7, CR2, SIRT7, CAVIN3, AADACL3,
CFAP96, CCDC157, PDZD7, PCNX2, OR4D2, TMC8, SGMS2, ARF6, CPNE2, DONSON, CCDC152, IL6R, ZNF235, PBX1, SMTNL2, SPESP1, C19orf85, TXK, SLC45A3, TMEM215, FRMPD1, TBC1D8B, FAM89B, ADAMTSL4, HPSE,
ZFP36L1, CFAP44, F3, GABRD, LEKR1, CIMAP2, SHISA9, GLIPR1, ABCC3, FOSB, ADCY10, ARHGAP36, PUM1, TRDN, STAC3, VSIG1, ETNK1, CIMIP5, CCDC22, FAM151B, MSL2, PLEKHG4, SMTNL1, KMT5C, PHETA1,
RNF39, SEMA3G, KCTD4, AK2, PAG1, PVRIG, PHYHD1, ARHGAP44, SASH1, DRD3, GP1BB, SMCO2, C1orf146, SNAP25, RP1L1, NATD1, ST18, CHRNB4, SMARCA1, GPER1, CAV3, PLP2, GHRL, LILRB3, SLC6A3,
PGS1, WFDC3, GTF3C5, SIDT2, NUP214, APOBEC3G, AOC3, CNN1, HELQ, EMCN, ANO7, VPS72, UBE2U, CEBPA, ANKRD30BL, CALHM1, CFAP126, LRRIQ4, GOLGA6A, BOC, OTUD6A, GYPE, NLRC5, PLCD3, FBXL15,
DOK1, METTL6, OXT, MAPK11, TMEM132B, RNF43, LCN2, COX7A1, POFUT1, RAI1, NPSR1, ALK, EFNA2, KCTD16, CLGN, ZBTB41, PTPN5, C2, RASSF2, GAL3ST4, SCARF1, SLC26A7, UNC80, NCF2, CYP2C18,
TMEM70, FNDC11, ZNF570, ECSCR, GNMT, FOSL2, PRMT2IP, NR2F1, CLEC16A, LRRK1, ARL11, ERVFRD-1, ADAMTS15, SIAE, CACNA1G, MEI4, NUP62, FSIP1, MROH9, SYCP2, BCO1, ATP12A, GLB1L2, CLEC2L, NME9,
TCHP, RET, DNAL4, SVOPL, ADAMTS4, NELL1, NTSR1, SLC2A4, ARHGEF25, PABPC5, TLL2, KDELR3, CCDC110, SLC24A4, TFG, ARHGAP42, RBP1, TAS2R31, DDX43, ZNF225, OPRD1, SLC4A5, TUBGCP6, AHRR, MYCBP2,
ABHD11, AQP5, SLC13A5, FER1L6, UNC13D, ASB6, DOK3, PWWP2B, IL7, PAPOLB, GABRA3, LOXHD1, C2CD4B, SPACA5, SLC17A1, PILRA, ZNF660-ZNF197, PCED1B, RFTN2, LPAR6, GABRR3, NOMO2, LYPD5, SLC16A3, C19orf44,
ANGPTL1, AGA, CFAP119, NUDT11, BST1, AP3B1, KLF1, RAB24, NUDCD1, CRYBA4, AARD, CNTD1, C22orf23, TLDC2, CCDC80, CRTC2, MPZL2, TOX2, FBXO43, GSTA4, MAPRE2, SIRAL1, GPR3, CIAO3, CCDC170,
MAFB, UGT3A1, TRAF3IP3, SLCO2A1, FNDC7, OTX1, ZNF703, PEX39, OGG1, TMEM213, AGPAT4, SKAP1, JAM3, TEX9, USP2, TIPE1, H2BC13, SPATA17, TNFSF13, ZFP69, GABBR1, RPGRIP1, MUC19, MKNK1, NFATC1,
CNGB3, CCDC177, MMP10, ADAM11, SCIMP, SCIN, RASGEF1B, SAMD10, SPINK8, RSPH10B, PIGV, UAP1L1, CRY2, SNED1, GDPD5, LIF, LYG2, MAMSTR, NAAA, ITGA10, ZNF202, FLT3LG, NOXRED1, GDF5, C1QTNF8,
FOXD3, METTL24, NUAK1, TMIGD3, GP1BA, KAT2B, CCDC7, NOXA1, WWOX, ABCC6, REEP4, MBOAT2, PROB1, NIPSNAP3A, CYTIP, SLC2A6, DUSP7, MRTFA, ORM2, C19orf18, LHFPL6, ENTPD4, ZNF99, MUSTN1, OPLAH,
GABRB2, CYP2E1, VPS37B
